Organism: Homo sapiens
Source: Enrichr library LINCS L1000 Chem Pert
Set type: genes differentially expressed after treatment with a drug or compound
Resource: https://clue.io/

Up-regulated or higher (52):
- ADAMTS8 (ADAM metallopeptidase with thrombospondin type 1 motif 8)
- AKR1C3 (aldo-keto reductase family 1 member C3)
- ALG8 (ALG8 alpha-1,3-glucosyltransferase)
- APOE (apolipoprotein E)
- ARAP2 (ArfGAP with RhoGAP domain, ankyrin repeat and PH domain 2)
- ARL4A (ARF like GTPase 4A)
- ATP2A3 (ATPase sarcoplasmic/endoplasmic reticulum Ca2+ transporting 3)
- BCL6 (BCL6 transcription repressor)
- BHLHE40 (basic helix-loop-helix family member e40)
- BLTP1 (bridge-like lipid transfer protein family member 1)
- BRD3OS (BRD3 opposite strand)
- CA14 (carbonic anhydrase 14)
- CASP1 (caspase 1)
- CCR9 (C-C motif chemokine receptor 9)
- CDH17 (cadherin 17)
- CHD3 (chromodomain helicase DNA binding protein 3)
- CHN2 (chimerin 2)
- CLOCK (clock circadian regulator)
- DDX31 (DEAD-box helicase 31)
- DKK3 (dickkopf Wnt signaling pathway inhibitor 3)
- DSP (desmoplakin)
- DTNA (dystrobrevin alpha)
- EIF2B3 (eukaryotic translation initiation factor 2B subunit gamma)
- ELK4 (ETS transcription factor ELK4)
- GNL3L (G protein nucleolar 3 like)
- HAVCR1 (hepatitis A virus cellular receptor 1)
- HHLA1 (HHLA1 neighbor of OC90)
- HOMER2 (homer scaffold protein 2)
- IDUA (alpha-L-iduronidase)
- IFT122 (intraflagellar transport 122)
- IGHM (immunoglobulin heavy constant mu)
- JPT2 (Jupiter microtubule associated homolog 2)
- KRT84 (keratin 84)
- LIMCH1 (LIM and calponin homology domains 1)
- LTBR (lymphotoxin beta receptor)
- MARS1 (methionyl-tRNA synthetase 1)
- MCM3 (minichromosome maintenance complex component 3)
- MLEC (malectin)
- MTMR1 (myotubularin related protein 1)
- NEU2 (neuraminidase 2)
- NEUROG3 (neurogenin 3)
- NTRK2 (neurotrophic receptor tyrosine kinase 2)
- OR2B2 (olfactory receptor family 2 subfamily B member 2)
- PHKB (phosphorylase kinase regulatory subunit beta)
- PTPRC (protein tyrosine phosphatase receptor type C)
- RTN3 (reticulon 3)
- TBC1D1 (TBC1 domain family member 1)
- TRIM13 (tripartite motif containing 13)
- WASHC3 (WASH complex subunit 3)
- ZNF10 (zinc finger protein 10)
- ZNF821 (zinc finger protein 821)
- ZNF83 (zinc finger protein 83)

Down-regulated or lower (36):
- FKBP4 (FKBP prolyl isomerase 4)
- GOLGB1 (golgin B1)
- AMZ2 (archaelysin family metallopeptidase 2)
- RRN3 (RNA polymerase I transcription factor RRN3)
- CROCC (ciliary rootlet coiled-coil, rootletin)
- GCAT (glycine C-acetyltransferase)
- IL16 (interleukin 16)
- CDH4 (cadherin 4)
- PLSCR4 (phospholipid scramblase 4)
- CUL4B (cullin 4B)
- RENBP (renin binding protein)
- ANKRD12 (ankyrin repeat domain 12)
- BLOC1S1 (biogenesis of lysosomal organelles complex 1 subunit 1)
- ASGR2 (asialoglycoprotein receptor 2)
- C6orf62 (chromosome 6 open reading frame 62)
- DAXX (death domain associated protein)
- CCL5 (C-C motif chemokine ligand 5)
- IL17RC (interleukin 17 receptor C)
- NR4A2 (nuclear receptor subfamily 4 group A member 2)
- RAB27A (RAB27A, member RAS oncogene family)
- FDFT1 (farnesyl-diphosphate farnesyltransferase 1)
- NUP93 (nucleoporin 93)
- CHKA (choline kinase alpha)
- SLC38A6 (solute carrier family 38 member 6)
- BTF3 (basic transcription factor 3)
- CIB2 (calcium and integrin binding family member 2)
- ATP5MG (ATP synthase membrane subunit g)
- BIN1 (bridging integrator 1)
- RNMT (RNA guanine-7 methyltransferase)
- PLXNB1 (plexin B1)
- FKBP1A (FKBP prolyl isomerase 1A)
- IDH1 (isocitrate dehydrogenase (NADP(+)) 1)
- ATP6V0A2 (ATPase H+ transporting V0 subunit a2)
- CRYGC (crystallin gamma C)
- CPNE3 (copine 3)
- HESX1 (HESX homeobox 1)

Set: CPC008 HCC515 6H-ncgc00167107-01-10.0
